Organism: Homo sapiens
Source: Harmonizome dataset Tahoe Therapeutics Tahoe 100M Perturbation Atlas
Set type: drug perturbation
Association: gene-drug perturbation associations by differential expression of gene following drug perturbation
Measurement: gene expression by RNA-seq

Increased expression (100):
- UBR5 (ubiquitin protein ligase E3 component n-recognin 5)
- KLF7 (KLF transcription factor 7)
- SMAD3 (SMAD family member 3)
- ELL2 (elongation factor for RNA polymerase II 2)
- CD109 (CD109 molecule)
- KDM3A (lysine demethylase 3A)
- AHNAK (AHNAK nucleoprotein)
- ZNF292 (zinc finger protein 292)
- ATP13A3 (ATPase 13A3)
- TEAD1 (TEA domain transcription factor 1)
- TXNRD1 (thioredoxin reductase 1)
- VCL (vinculin)
- FNDC3B (fibronectin type III domain containing 3B)
- RBM39 (RNA binding motif protein 39)
- APP (amyloid beta precursor protein)
- EPB41L2 (erythrocyte membrane protein band 4.1 like 2)
- MYH9 (myosin heavy chain 9)
- PICALM (phosphatidylinositol binding clathrin assembly protein)
- ZFAND3 (zinc finger AN1-type containing 3)
- MDM2 (MDM2 proto-oncogene)
- MED13L (mediator complex subunit 13L)
- RUNX1 (RUNX family transcription factor 1)
- EIF4B (eukaryotic translation initiation factor 4B)
- ADAM9 (ADAM metallopeptidase domain 9)
- SPAG9 (sperm associated antigen 9)
- GLS2 (glutaminase 2)
- MCTP1 (multiple C2 and transmembrane domain containing 1)
- HOOK2 (hook microtubule tethering protein 2)
- NUP58 (nucleoporin 58)
- FRMD6 (FERM domain containing 6)
- NCKAP1 (NCK associated protein 1)
- NEK7 (NIMA related kinase 7)
- DYNC1H1 (dynein cytoplasmic 1 heavy chain 1)
- DST (dystonin)
- HIVEP2 (HIVEP zinc finger 2)
- SPRED1 (sprouty related EVH1 domain containing 1)
- ITGB1 (integrin subunit beta 1)
- PPFIBP1 (PPFIB scaffold protein 1)
- TRIO (trio Rho guanine nucleotide exchange factor)
- WDR26 (WD repeat domain 26)
- MAP4K4 (mitogen-activated protein kinase kinase kinase kinase 4)
- PSME4 (proteasome activator subunit 4)
- TSC22D2 (TSC22 domain family member 2)
- HELZ (helicase with zinc finger)
- BCAR3 (BCAR3 adaptor protein, NSP family member)
- NAMPT (nicotinamide phosphoribosyltransferase)
- OGT (O-linked N-acetylglucosamine (GlcNAc) transferase)
- EGLN1 (egl-9 family hypoxia inducible factor 1)
- GSK3B (glycogen synthase kinase 3 beta)
- CRIM1 (cysteine rich transmembrane BMP regulator 1)
- ERBIN (erbb2 interacting protein)
- SLC2A3 (solute carrier family 2 member 3)
- PUM2 (pumilio RNA binding family member 2)
- YAP1 (Yes1 associated transcriptional regulator)
- UAP1 (UDP-N-acetylglucosamine pyrophosphorylase 1)
- OGA (O-GlcNAcase)
- MARCHF6 (membrane associated ring-CH-type finger 6)
- NEDD4L (NEDD4 like E3 ubiquitin protein ligase)
- EEF1A1 (eukaryotic translation elongation factor 1 alpha 1)
- KMT2C (lysine methyltransferase 2C)
- POLR2A (RNA polymerase II subunit A)
- BDNF (brain derived neurotrophic factor)
- TBL1XR1 (TBL1X/Y related 1)
- RB1CC1 (RB1 inducible coiled-coil 1)
- BIRC6 (baculoviral IAP repeat containing 6)
- CTNNA1 (catenin alpha 1)
- BTAF1 (B-TFIID TATA-box binding protein associated factor 1)
- PLOD2 (procollagen-lysine,2-oxoglutarate 5-dioxygenase 2)
- ZFC3H1 (zinc finger C3H1-type containing)
- ETNK1 (ethanolamine kinase 1)
- ETS1 (ETS proto-oncogene 1, transcription factor)
- MALT1 (MALT1 paracaspase)
- PLEC (plectin)
- PPP3CA (protein phosphatase 3 catalytic subunit alpha)
- SAMD4A (sterile alpha motif domain containing 4A)
- PFKFB3 (6-phosphofructo-2-kinase/fructose-2,6-biphosphatase 3)
- MED13 (mediator complex subunit 13)
- ARID1A (AT-rich interaction domain 1A)
- SMYD3 (SET and MYND domain containing 3)
- LDHA (lactate dehydrogenase A)
- CDC73 (cell division cycle 73)
- TLE4 (TLE family member 4, transcriptional corepressor)
- MACF1 (microtubule actin crosslinking factor 1)
- ERRFI1 (ERBB receptor feedback inhibitor 1)
- ZMYM2 (zinc finger MYM-type containing 2)
- BRWD3 (bromodomain and WD repeat domain containing 3)
- P4HA1 (prolyl 4-hydroxylase subunit alpha 1)
- AKT3 (AKT serine/threonine kinase 3)
- WDR45B (WD repeat domain 45B)
- DYRK1A (dual specificity tyrosine phosphorylation regulated kinase 1A)
- STAT1 (signal transducer and activator of transcription 1)
- VPS13B (vacuolar protein sorting 13 homolog B)
- NBAS (NBAS subunit of NRZ tethering complex)
- PPP6R3 (protein phosphatase 6 regulatory subunit 3)
- PCBP2 (poly(rC) binding protein 2)
- MYO6 (myosin VI)
- CUL3 (cullin 3)
- USP15 (ubiquitin specific peptidase 15)
- RYBP (RING1 and YY1 binding protein)
- WAC (WW domain containing adaptor with coiled-coil)

Decreased expression (100):
- VIM (vimentin)
- TMSB10 (thymosin beta 10)
- GAPDH (glyceraldehyde-3-phosphate dehydrogenase)
- RPS6 (ribosomal protein S6)
- AKAP12 (A-kinase anchoring protein 12)
- TPT1 (tumor protein, translationally-controlled 1)
- MT2A (metallothionein 2A)
- PTMA (prothymosin alpha)
- RPL35A (ribosomal protein L35a)
- RPL23 (ribosomal protein L23)
- RPS8 (ribosomal protein S8)
- FTL (ferritin light chain)
- LSAMP (limbic system associated membrane protein)
- RPS19 (ribosomal protein S19)
- RPS12 (ribosomal protein S12)
- RPS3 (ribosomal protein S3)
- RPL37A (ribosomal protein L37a)
- RPLP1 (ribosomal protein lateral stalk subunit P1)
- RPL12 (ribosomal protein L12)
- ACTG1 (actin gamma 1)
- PHACTR1 (phosphatase and actin regulator 1)
- HSP90AA1 (heat shock protein 90 alpha family class A member 1)
- ADAMTS6 (ADAM metallopeptidase with thrombospondin type 1 motif 6)
- RPLP2 (ribosomal protein lateral stalk subunit P2)
- CALM1 (calmodulin 1)
- NAP1L1 (nucleosome assembly protein 1 like 1)
- SLC8A1 (solute carrier family 8 member A1)
- EGR1 (early growth response 1)
- RPS27A (ribosomal protein S27a)
- SAMD3 (sterile alpha motif domain containing 3)
- RPS13 (ribosomal protein S13)
- CDH13 (cadherin 13)
- RPL26 (ribosomal protein L26)
- RPLP0 (ribosomal protein lateral stalk subunit P0)
- RPS25 (ribosomal protein S25)
- RPL31 (ribosomal protein L31)
- RPL19 (ribosomal protein L19)
- PABPC1 (poly(A) binding protein cytoplasmic 1)
- RPS17 (ribosomal protein S17)
- RPL5 (ribosomal protein L5)
- PRKG1 (protein kinase cGMP-dependent 1)
- RPL11 (ribosomal protein L11)
- RPL36 (ribosomal protein L36)
- POTEF (POTE ankyrin domain family member F)
- RPL8 (ribosomal protein L8)
- HMGA1 (high mobility group AT-hook 1)
- EIF1 (eukaryotic translation initiation factor 1)
- RACK1 (receptor for activated C kinase 1)
- KIAA1549L (KIAA1549 like)
- RPL9 (ribosomal protein L9)
- RPL7 (ribosomal protein L7)
- RPL30 (ribosomal protein L30)
- SDCCAG8 (SHH signaling and ciliogenesis regulator SDCCAG8)
- CSTB (cystatin B)
- RPL7A (ribosomal protein L7a)
- RPL36A (ribosomal protein L36a)
- RPS23 (ribosomal protein S23)
- RPL37 (ribosomal protein L37)
- KCNMA1 (potassium calcium-activated channel subfamily M alpha 1)
- RPS14 (ribosomal protein S14)
- RPS20 (ribosomal protein S20)
- RPL34 (ribosomal protein L34)
- SRGAP1 (SLIT-ROBO Rho GTPase activating protein 1)
- KIAA1217 (KIAA1217)
- NAV1 (neuron navigator 1)
- RPS29 (ribosomal protein S29)
- RPL17-C18orf32 (RPL17-C18orf32 readthrough)
- RPL32 (ribosomal protein L32)
- PFN1 (profilin 1)
- TPM4 (tropomyosin 4)
- RPS21 (ribosomal protein S21)
- RPS24 (ribosomal protein S24)
- RPL27A (ribosomal protein L27a)
- RPS16 (ribosomal protein S16)
- RPL28 (ribosomal protein L28)
- ANK3 (ankyrin 3)
- RPL35 (ribosomal protein L35)
- UQCRB (ubiquinol-cytochrome c reductase binding protein)
- RPL18 (ribosomal protein L18)
- RPS4X (ribosomal protein S4 X-linked)
- RPL13A (ribosomal protein L13a)
- LIMS1 (LIM zinc finger domain containing 1)
- RPS27 (ribosomal protein S27)
- SIPA1L3 (signal induced proliferation associated 1 like 3)
- HDAC9 (histone deacetylase 9)
- NACA (nascent polypeptide associated complex subunit alpha)
- RPS10 (ribosomal protein S10)
- NUCKS1 (nuclear casein kinase and cyclin dependent kinase substrate 1)
- RPL27 (ribosomal protein L27)
- RPL15 (ribosomal protein L15)
- PLEKHA5 (pleckstrin homology domain containing A5)
- RBMS3 (RNA binding motif single stranded interacting protein 3)
- LDHB (lactate dehydrogenase B)
- DTNA (dystrobrevin alpha)
- TPI1 (triosephosphate isomerase 1)
- C2CD2 (C2 calcium dependent domain containing 2)
- GNAS (GNAS complex locus)
- RPL10A (ribosomal protein L10a)
- NALF1 (NALCN channel auxiliary factor 1)
- VDAC1 (voltage dependent anion channel 1)

Gene set: Sivelestat (sodium tetrahydrate)_LOX-IMVI
Sivelestat (sodium tetrahydrate) perturbation in LOX-IMVI cell line (Tahoe Therapeutics)
